Set: LJP005 MCF10A 3H-NVP-AUY922-0.37
Species: Homo sapiens
Database: Enrichr library LINCS L1000 Chem Pert
Set type: genes differentially expressed after treatment with a drug or compound
Resource: https://clue.io/

Up-regulated or higher (40):
- ADGRG2 (adhesion G protein-coupled receptor G2)
- ANXA1 (annexin A1)
- ANXA10 (annexin A10)
- CACYBP (calcyclin binding protein)
- CD59 (CD59 molecule (CD59 blood group))
- CDKN2C (cyclin dependent kinase inhibitor 2C)
- CEP15 (centrosomal protein 15)
- CHGB (chromogranin B)
- COL1A1 (collagen type I alpha 1 chain)
- COL3A1 (collagen type III alpha 1 chain)
- COL5A2 (collagen type V alpha 2 chain)
- CTSK (cathepsin K)
- CTSZ (cathepsin Z)
- CXCL5 (C-X-C motif chemokine ligand 5)
- DNAJA1 (DnaJ heat shock protein family (Hsp40) member A1)
- DNAJB1 (DnaJ heat shock protein family (Hsp40) member B1)
- DNAJB2 (DnaJ heat shock protein family (Hsp40) member B2)
- HSPA1A (heat shock protein family A (Hsp70) member 1A)
- HSPA2 (heat shock protein family A (Hsp70) member 2)
- HSPA6 (heat shock protein family A (Hsp70) member 6)
- HSPA8 (heat shock protein family A (Hsp70) member 8)
- HSPB1 (heat shock protein family B (small) member 1)
- HSPH1 (heat shock protein family H (Hsp110) member 1)
- INHBA (inhibin subunit beta A)
- KRT19 (keratin 19)
- MDFIC (MyoD family inhibitor domain containing)
- NELL2 (neural EGFL like 2)
- NRIP1 (nuclear receptor interacting protein 1)
- P4HA2 (prolyl 4-hydroxylase subunit alpha 2)
- PAPSS2 (3'-phosphoadenosine 5'-phosphosulfate synthase 2)
- PIP (prolactin induced protein)
- POSTN (periostin)
- RARRES1 (retinoic acid receptor responder 1)
- RGS4 (regulator of G protein signaling 4)
- RND3 (Rho family GTPase 3)
- SEL1L3 (SEL1L family member 3)
- SNAP25 (synaptosome associated protein 25)
- SULF1 (sulfatase 1)
- TAGLN2 (transgelin 2)
- TCEAL9 (transcription elongation factor A like 9)

Down-regulated or lower (50):
- ADM (adrenomedullin)
- ANPEP (alanyl aminopeptidase, membrane)
- AOC1 (amine oxidase copper containing 1)
- AREG (amphiregulin)
- CA1 (carbonic anhydrase 1)
- CA12 (carbonic anhydrase 12)
- CA2 (carbonic anhydrase 2)
- CHST2 (carbohydrate sulfotransferase 2)
- CSTA (cystatin A)
- DDIT4 (DNA damage inducible transcript 4)
- DNAJA3 (DnaJ heat shock protein family (Hsp40) member A3)
- DUSP6 (dual specificity phosphatase 6)
- EGR1 (early growth response 1)
- EGR3 (early growth response 3)
- GDF15 (growth differentiation factor 15)
- GEM (GTP binding protein overexpressed in skeletal muscle)
- HBB (hemoglobin subunit beta)
- HBD (hemoglobin subunit delta)
- HES1 (hes family bHLH transcription factor 1)
- HMGA2 (high mobility group AT-hook 2)
- IER3 (immediate early response 3)
- IGFBP2 (insulin like growth factor binding protein 2)
- IL32 (interleukin 32)
- ITGA6 (integrin subunit alpha 6)
- JADE2 (jade family PHD finger 2)
- KDM4B (lysine demethylase 4B)
- KRT1 (keratin 1)
- LGALS2 (galectin 2)
- LSM7 (LSM7 homolog, U6 small nuclear RNA and mRNA degradation associated)
- MME (membrane metalloendopeptidase)
- MT1E (metallothionein 1E)
- MYC (MYC proto-oncogene, bHLH transcription factor)
- MYLK (myosin light chain kinase)
- NFKBIA (NFKB inhibitor alpha)
- NQO1 (NAD(P)H quinone dehydrogenase 1)
- NR2F6 (nuclear receptor subfamily 2 group F member 6)
- OSBPL10 (oxysterol binding protein like 10)
- RETREG1 (reticulophagy regulator 1)
- S100A8 (S100 calcium binding protein A8)
- S100A9 (S100 calcium binding protein A9)
- SAMSN1 (SAM domain, SH3 domain and nuclear localization signals 1)
- SERPINA1 (serpin family A member 1)
- SLC16A3 (solute carrier family 16 member 3)
- SLC3A1 (solute carrier family 3 member 1)
- TIPARP (TCDD inducible poly(ADP-ribose) polymerase)
- TNC (tenascin C)
- TSC22D3 (TSC22 domain family member 3)
- WEE1 (WEE1 G2 checkpoint kinase)
- ZFP36 (ZFP36 zinc finger CCCH-type)
- ZFP36L1 (ZFP36 like 1 zinc finger CCCH-type)
